Pyrithyldione
Homo sapiens, Enrichr library LINCS L1000 Chem Pert Consensus Sigs

Set type: genes differentially expressed after treatment with a drug or compound
Resource: https://maayanlab.cloud/sigcom-lincs/#/Download

Up-regulated or higher (245):
S100A8, PIP, NXN, RASA1, NBPF10, CXCL5, MIA, HLA-A, TIMP4, SETBP1, OLFML2A, COL4A2, MYBL1, APBB2, FGFR4, PPFIA4, MSN, LITAF, SCNN1B, NTRK2, CEBPD, NID2, NELL2, GRWD1, TCF7L1,
SH3BGRL, TNNT1, TFF1, MTCL1, GPX4, CAV2, MET, JCHAIN, CYB5A, GRIA2, MMP9, TRIM16, FN1, HNRNPL, MAP2K2, SGCE, OPHN1, YWHAE, ITGA6, MFGE8, HLA-DRA, ALDH1A1, DNAJA3, RAB27A, ZFP36L2,
SMPX, ABHD17A, THBS4, CASP2, TNNI1, TOX3, CDH18, UCHL1, TLE2, COL9A3, TGFBR3, SLC6A8, ENPP2, SLC4A4, SCG5, PAX6, COL15A1, TTN, SIRPA, LGALS1, KRT10, RPL13, SERPINB5, ATP1A2, TFF3,
EIF4B, CA2, PAN2, CTSG, SERPINA3, NDRG2, FABP4, WNT5A, DOCK9, ARNT2, DEPP1, PFN2, RAD23B, TAGLN2, PROM1, HDDC2, FCGBP, CA3, CALML3, FHL1, KLHL41, MSX1, NPY1R, ATP5MC2, SLC75A1,
MYOT, GOLGA8A, SCD5, DDX17, FMO2, CSTA, SORBS2, HLA-B, S100B, ERGIC3, EEF2, RBBP4, GABRP, CAV1, RARRES1, NOL3, CA9, HLA-C, S100A10, SCGB2A2, E2F2, YME1L1, SCN3A, PUF60, HEY1,
SOX9, ADM, FGF13, KANK1, SOX11, EIF2S3, NRN1, FASN, KRT14, ARL4A, TCTN2, ENO2, PAQR4, NOTCH2NLA, CKMT2, MAGEA3, FABP5, NMB, GNG11, IGFBP6, GBE1, SGCB, ACLY, AZU1, FGFR1,
PRTN3, SSX1, OLFM4, KRT15, LOXL2, S100A7, LDB3, TSPO, MYBPC1, ARHGEF6, PDAP1, PCBP2, AKR1B1, LTF, RELN, AHNAK, ITGA7, FHL2, RRS1, CLCA4, MS4A3, LOX, TRAM1, TENT5A, GNAS,
MGP, LYST, RNF128, PACSIN3, GNAI1, VIM, DYNC1I1, BEX1, LEF1, TATDN2, RNASE3, EDN3, SFRP1, DMD, TFPI2, ABLIM3, IGSF1, GNA11, HLA-F, EMP3, DNAJC7, TF, AGL, FABP7, PLIN3,
CENPB, CRYAB, CD36, MDFIC, FOXF2, MT1E, BMP2, ABHD6, RNASE2, LDHB, TP63, ZNF652, CA4, TMEM47, CAPN6, EIF4H, CAPN2, PLCB4, PGF, ZNF91, RAD21, CNN3, KRT5, TNFRSF17, CAPN3,
NCAM1, POLR2E, SEMA6A, HNRNPH1, MPO, PHKA1, DKK3, SLC25A6, MT1X, RPL14, ELANE, SLC39A6, BSG, SALL1, FMO3, OAZ1, LRP4, FXYD5, ALPK3, SMC1A

Down-regulated or lower (246):
ACBD3, ACOX1, ADAM28, AEBP1, ALDH1A3, ANKRD49, AOC1, AREG, ASCC3, ASS1, ATF3, ATG3, ATP2B1, ATP6V0B, AURKB, B3GNT2, BTG3, C1QB, C2, C7, CANT1, CCDC6, CCL20, CCN2, CCNA1,
CD55, CDH11, CETN2, CFI, CKLF, CLDN10, CLEC2B, CLTB, COL10A1, COL11A1, COL1A1, COL3A1, COL5A2, COX5B, CP, CPS1, CPT1A, CRISPLD2, CSRP1, CTH, CXCL14, CYFIP2, CYP1B1, DCN, DDAH1,
DDX3Y, DEFB1, DIO1, DNAJB1, DPYSL3, DUSP6, EBNA1BP2, EGFL6, EGR3, EIF1AY, EIF5B, ELF3, ENC1, EPCAM, EPYC, ESRP1, EVI2A, FBLN1, FBP1, FBXO21, FCGR2A, FCGR2B, FILIP1L, FOLR1, FOSB,
FOXO4, FRMD4B, FUT8, GALNT3, GALNT6, GAS1, GATA6, GCH1, GLS, GOT1, GPR137B, GPX3, GSTM3, HAL, HBB, HGD, HNMT, HOXD1, HSD17B6, HSPA6, HSPB8, HSPE1, HSPH1, HTR3A, IDO1,
IFI16, IFI27, IFI44, IFI44L, IFIT1, IFT25, IGF1, IGFBP2, IL13RA2, IL1R1, INHBA, INPP5F, INSIG1, ISG15, ISLR, ITGAV, JPT1, KDM5D, KLF10, KLHDC2, KLK10, KLK7, KLK8, LAMP3, LCN2,
LGALS3BP, LGR4, LIMK2, LIPT1, LRRC15, LYPD1, MAIP1, MEIS1, MFAP5, MFF, MGAT2, MGLL, MICB, MMD, MMP10, MMP2, MN1, MOAP1, MRPS16, MSLN, MTMR6, MUC16, MX1, MX2, MXRA5,
NAB1, NAT1, NDC80, NDP, NMI, NPTX2, NR4A1, NR4A2, NRBF2, NXF3, OASL, ODC1, OSBPL8, OSR2, PAPSS2, PCM1, PCSK1N, PELI1, PER2, PLAT, PLEKHB2, PNMA1, PPIG, PRKACB, PRKCI,
PRPF4, PRPS2, PTGER3, PTGER4, PTPN1, QPRT, RAB32, RAI2, RAMP1, RBP4, RGS2, RGS4, RNASET2, RNF167, RPIA, RPS4Y1, RUNX1, RUNX3, SAMSN1, SARAF, SASH3, SCML1, SCNN1A, SEC62, SELENOP,
SERPINB1, SERPING1, SFRP4, SIK1, SLA, SLC10A3, SLC38A1, SLC39A8, SORL1, SOWAHC, SPINT2, SPON1, SST, ST6GALNAC5, STK3, SULT1C2, TAX1BP3, TBC1D8, TBL1X, TDO2, TES, TFRC, TGM2, THBS1, THBS2,
TMEM176A, TMEM176B, TMEM185B, TMPRSS4, TNFRSF10B, TNFRSF21, TNFSF4, TSPAN13, TUFT1, TXNDC9, UCP2, VAMP8, VCPKMT, VNN1, VTCN1, WT1, ZBED2, ZMAT3, ZNF165, ZNF185, ZNF331
